LAMTOR4
Homo sapiens, CM4AI KOLF21J CRISPRi Gene Perturbation Atlas, Harmonizome

Up-regulated genes (277):
RPS16, RPL3, GNPDA1, RPL3L, SMPD3, PLCB4, WNT10B, FBXO47, RPL15, LRRC55, ABCA10, VMA21, PCDH8, GLYATL1B, ATCAY, CLCN5, UBXN1, FXYD3, HMX1, MYO1A, PYGO2, TULP2, SORCS3, TMEM121, DISP2,
ANK3, ECSIT, ABCD1, DRC3, B3GALT1, H3C12, GPR151, POSTN, TRAP1, ADH6, DYNC2I1, ZDHHC11B, P3H2, PTPRA, FCAR, PTAR1, SLC44A4, JAK3, FOXR1, FOXS1, RASAL2, CENPE, SLC6A3, CIB1, RAB40A,
PCDHB8, RALYL, TOMM20L, PTP4A1, RAB17, CAPRIN2, LHX2, MARCHF3, IL15RA, CD177, CCL27, ZRANB2, NEIL1, MGAM, SLC16A7, CERS3, IL6, TSPAN18, PRSS12, LRRC24, TMEM64, SLC10A4, SLC22A17, FTL, OAS2,
SCN2A, ALOX5AP, L2HGDH, FLNA, ESYT2, MLN, LRMDA, KCNG2, GABRB2, ZNF792, EIF3CL, MATR3, SMAD3, NME5, AADACL3, GSTM5, ANGPTL4, CCL5, RAMP1, MOB3C, COXFA4L3, NWD2, NOD2, EIF3F, MYH6,
RPL13A, AFF4, WDR90, IDUA, OCA2, TBC1D14, HMGB4, OR2F1, MAGEB17, TMEM183A, FAM186A, RPS14, S1PR1, SHISA3, DDR2, KCNK16, MAMLD1, TAS2R1, RPL23, LRRD1, PSORS1C2, APOE, CRB1, ANKRD63, RAD51AP2,
GPR183, NOL12, CXCR6, DACT2, ID1, TMEM74, UNC93A, ALKAL2, SEMA6A, NHS, GRM4, SPX, PNOC, SLC35B3, H3C4, KLHL33, LRRC4C, NPR3, GATAD1, CEBPZ, AADACL4, SLC41A3, FZR1, DNAJC12, RPAIN,
BRI3, PPM1B, GPR52, PSMB4, SMTNL1, FOSB, TOP6BL, SPDEF, MYO16, OAS3, CMTM5, LDLRAD4, ALKBH3, HMGB2, TBPL2, FCRLA, FMR1NB, NOSTRIN, GPR34, KAZALD1, PSAP, ZFP91, EDN3, PPRC1, SNAP91,
COG3, RAD51C, PIRT, NAA11, ITGB5, POPDC2, TUBA1C, KCNJ1, ADAM33, SACK1A, ZC3H11C, OOSP3, SERPINA11, CCNB3, PRKAG2, ECHDC2, SLC5A4, GCSAM, AK3, IFNE, POU2F3, GLOD4, ARSF, PRR22, GALNT7,
ZAN, IL17RB, GNAT2, SASH3, CDKN2A, SEMA3E, SSR2, MUC1, PANK3, PCBP3, KCNS1, ADH1C, WDPCP, SRR, MPIG6B, VEGFD, TMEFF1, DDX52, REP15, TIGIT, MRPS11, SLC25A36, CHI3L1, UBA1, RPSA,
TMEM151A, NPC2, OPN1SW, PXDC1, UPK3BL2, ESR1, PRR20G, CLU, CD63, SLC2A3, PLEKHG7, RPS13, PDE7B, VMO1, MNX1, PPP1R3A, DBH, CIMAP1D, GATA3, ECM1, C1QL3, AASDH, AHCYL2, GMFG, LDB2,
GMPPB, TMEM69, PMEL, COL6A5, PTGDR, OTP, PCYT2, PRKG1, SOX1, AKNAD1, CARNS1, PIP4P2, GLUD2, TUBA3D, TMEM184A, PPP1R27, GRXCR2, EEF1G, SP6, FNIP1, SLC18A3, TDRD10, CABLES1, PLAAT3, TCEA1,
MEIS2, XKRX
